# MAP2K6 siRNA 96 hrs GSE53668 mcf7:300

Organism: Homo sapiens
Source: Enrichr library MCF7 Perturbations from GEO
Set type: genes differentially expressed in MCF7 cells after a perturbation
Resource: http://www.ncbi.nlm.nih.gov/geo/

Up-regulated or higher (351):
NBPF15 SMIM15 CDK2AP1 BIRC6 MICU2 PLP2 MSMO1 TOP2B SPTSSA TMSB4X DDX1 HNRNPR SNX7 RPL26 TOP1 MORF4 NBPF10 RAP2C APEX1 SSB TENT5A NBN SYTL2 FAM217B MMADHC
TAX1BP1 NRAS APP EIF4A2 USP32P2 SEM1 TMEM150C UBL3 ITGAV ANP32B S100A10 TXNIP H2BC12 HSP90B1 DNAJA1 LPCAT1 HMGN1 SFXN2 CSDE1 MT2A NSA2 SLC39A6 PLOD2 UGP2 MAL2
CDKN1B NACA BMI1 SLC19A2 NORAD H2BC5 S100A11 TMBIM4 DHX15 CLU AGR3 TPM1 SLC27A6 ARL4A TOMM7 HNRNPA3 SDCBP SETP4 RAP1B BCLAF1 EMC2 JAK1 LMBR1 RPS6KB1 CMSS1
BAG3 BPTF TOPBP1 CBX1 C2orf69 NAGK SRSF9 PPP1R12A THOC2 BRIP1 ERH KRT18 MGST1 SH3BP5 DKK1 TBC1D9 SYT1 MPHOSPH10 DEK RAB25 CEP15 PDCD10 NCOA3 SULF2 GTF2IP1
NOP10 RRAGA DLD BCAS2 DYNC1I2 ACSL3 PRKAR1A GSTM3 LAMP2 SLC35A1 HNRNPA1P10 HIF1A H2AC19 NECAB1 FUCA2 DDX21 MT-ND4 NPC2 LUC7L3 APPBP2 SUCO UBXN4 CREG1 IFITM2 PTMA
PPIG SACK1B MALAT1 LDOC1 SPPL2A PIK3R1 GPRC5A RPS4X KPNA2 NAA50 MIF MT-CO1 KRT19 GNA13 PRMT6 TUBD1 TRAPPC8 KIF21A PTMAP5 RAN SLC7A2 DBF4 AGR2 TPD52L1 TMSB10
SLC16A6 ATP6V1G1 EPCAM PSMC1 GGCT MYO6 ARPC3 ANP32E HSPH1 EXOC1 SECISBP2 ANAPC13 EVL YME1L1 GNG5 TTC3 EMP2 NRIP1 MIR4435-2HG USP32 SCP2 MATR3 EEIG2 H2BC21 USP16
TAF7 NDUFA12 KMT2E IFITM3 ANKRD50 IQGAP1 RTN4 OSBPL9 RDX GATA3 HDAC1 ACTR2 CD63 SET SMC3 CCNG1 YWHAB NAE1 FREM2 TPBG DSP IDI1 IARS1 SNHG6 SF3B1
RPS6 SLC38A1 IGF1R ADNP HMGB3 BASP1 TUBA1A MAPK6 PAPSS2 PERP HMMR GNAS EEF2 RBBP8 SNHG8 RNF11 PLK2 ZFYVE21 ERP29 RPL13AP6 EPRS1 KRT8 KPNB1 SOD1 SRP14
SH3BGRL KIF5B CD24 PEBP1 C17orf58 HLTF TOP2A HMGN3 KRCC1 CAMSAP2 ANLN SCRN1 SUMF1 TSPAN13 RHOBTB3 SLC6A14 DBI ARL6IP5 TSTD1 ALCAM SNX10 ANXA3 ANXA2P2 VBP1 NEDD8
UBE4A MYL12B MRPS21 EIF3E UBB TRIM37 ZNG1F RASEF SLTM ISOC1 CLIC3 EIF2A HSP90AA1 HSP90AB1 RPL36AL RPS20 IRS1 NOP58 PPIC PMPCB CAV1 PRPF40A CKS2 LAPTM4A HSPD1
DECR1 BLOC1S2 PPP3CA TMBIM6 LURAP1L GMFB MORF4L1 HNRNPA2B1 IDH1 PRXL2A SELENOF AMIGO2 SEMA3C TCEAL4 TPM4 NUCKS1 LMNB1 RTL8C EIF3H MRFAP1 PLS1 EMB SBDS HSPA8 MTIF2
PABPC3 SYTL5 YWHAZ SLC38A2 TBCA RAD21 KYNU DCAF6 MGP MAP3K1 HNRNPA0 PSMD14 TPR ATP1B1 ARL6IP1 PTRHD1 ZNF217 OTUD6B-AS1 CDH1 GFRA1 RBBP7 MT1X RPN2 TFRC ERMP1
MYO5C EPS15 CA12 SMC4 EIF3A BEX3 KTN1 IARS2 NPY1R MB21D2 LGALS1 H2AC6 H2BC12L PSMD10 UBR7 H3P6 ZNG1A ANXA2 ZDHHC7 MAN2A1 HMCN1 CLTC HACD3 MAN1A1 TMED10
BTG1

Down-regulated or lower (249):
BCL7C, UTP4, IRF2BPL, NME1, POLR2J, ITGAE, RPL34, MDH2, UBL5, IER5, ALYREF, EEF1G, RPL35, PTGES3, DDX39A, RPL15, RPN1, PFN1, BCAP31, CHCHD1, LOXL1, TST, STIP1, RNASEH2A, RPS3,
PHB2, EEF1A1P9, XBP1, C19orf53, CCT7, GET1, MRPL21, SNRNP25, PSMG3, PRMT5, NPTN, RPSA, DCPH1, HSPE1, MRPS24, CLDN7, CYB5A, MCM7, JTB, RPL36A, NQO1, TMED2, AQP3, NDUFS5, DYNLL2,
UFD1, NTMT1, CTSH, RPS5, DCXR, SLC25A3, EIF3CL, SMG1P5, NDUFAF2, ATP5F1E, MT-CO2, ZFAND2A, AUP1, ELOB, GTF3A, MAD2L1, ALG8, RPL41, SAPCD2, RPL18AP3, VDAC2, RPS27, TIMP3, RPS15, RPL5,
DANCR, C1QBP, VKORC1, RPL22L1, COX5B, RPA3, MREG, FAU, MYC, RPS25, KDELR2, COXFA4, LSM5, BAMBI, SPINT2, PCNA, RPS29, DCTPP1, PPIB, ARF4, ECHS1, ANKRD39, RPL28, RPL18, RPP40,
NDUFB11, TPD52L2, UBA52, PPA1, GCSHP5, IER3, NDUFS2, NDUFS6, POLE3, MARCKSL1, MRPL9, RPL21, SNRPG, RPS19, EDF1, LASP1, EIF3K, HSCB, RPS3A, POP7, SERPINA3, TPT1, SSR4, PHF5A, SLC7A5,
POLR2G, MRPS23, RPL36, CEBPB, ATRAID, UNG, AHCY, PPP1CA, NDUFB10, ID1, RPL27, ID3, SRSF2, FXYD3, POLR2I, BOLA2, MCM2, RPS18, CIAO2B, S100A13, SDC4, SRP19, TOMM5, RPL12, ATP5F1B,
RPS7, DPM1, UGDH, LOC100506847, TMEM14B, MT-ND6, ACTB, TPI1, GINS1, POLR2K, CHCHD2, HLA-A, PSMA6, HSPA1A, ANAPC11, LUZP6, TKT, LAMA5, TSEN34, PSMB3, EEF1A1, SAC3D1, MT-ND3, KARS1, TGFBI,
SRP9, LAPTM4B, SNRPD2, MTCH1, EIF3I, GHITM, FTH1P5, CYFIP1, RPS2, RAB5IF, RPS27L, IER2, ACTG1, HSPA1B, NDUFB9, RPS24, ATP5MK, CCT3, UQCRQ, PRDX4, CS, MYL12A, GDF15, ATP6V0B, RPLP1,
SNRPA1, TK1, MT-ND2, UHRF1, SKP1, POLR3K, RPL39, PRSS23, RPS17, STARD10, RPS13, PUF60, SAT1, SLIRP, ALDOA, NUCLEOLIN, JUP, LXN, CIB1, NDUFA13, SLC25A5, ODC1, RAB1A, RPS23, CDKN1A,
PRDX5, SF3B5, PRELID1, H4C3, RPS26, ADRM1, UBE2S, NDUFAB1, C12orf57, TMA7, FBL, S100P, SNRPB, DUT, MRPL36, TUBB3, KRT6A, NHP2, CCND1, RUVBL2, MRPL14, TUBB4B, NDUFB1, NET1

Study: GSE53668
